Gene list: CRCGN017_MCF10A.WT.HP_24H:P10
Species: Homo sapiens
Database: Harmonizome dataset Carcinogenome Chemical Perturbation Carcinogenicity Signatures
Description: o-anisidine.hcl 100.48 um perturbation at 24 h in MCF10A.WT.HP (Carcinogenome)
Set type: small molecule perturbation
Association: gene-small molecule perturbation associations by differential expression of gene following small molecule perturbation
Measurement: gene expression by L1000 assay

Increased expression (1000):
CHMP6, IKBKE, ITFG1, CADM1, CIAO3, ARID5B, WIF1, GJA8, IHH, MMP15, TGFB3, LSR, CPLX3, PPP1R13B, GRAP2, MUC3B, CPLANE2, GRPR, ICAM1, DKK3, CERK, STARD5, ZC2HC1A, PROP1, NEDD9,
CES3, CCDC57, HBB, ZW10, TIMP2, SARM1, TRAPPC6A, TMEM143, ZNF688, WNT2, PRDM14, PTK2B, ERN1, CHST5, NPHS1, ZNF671, PDE1B, ROBO1, ACVRL1, PRELP, IL25, SLCO3A1, INPP5J, DNAJC17, KRT83,
EFCC1, PPP1R14D, PAMR1, NEUROG1, NHLH1, BAMBI, OTOR, GPR21, EDA2R, PTPN7, ISYNA1, TENT4A, COL11A1, DHX16, CRELD1, LOC122526780, XRCC2, DIPK2B, IMPG2, PELI1, TREML2, MSI1, IL1RAPL2, PPOX, BCL11A,
DRP2, RAB43, ENTREP1, ADCYAP1R1, PHAF1, CD38, CORT, ADGRG3, RASL11B, CD80, CLTCL1, SLC17A4, HROB, TRIM62, DOC2B, SYNPO2, SNED1, VIPR1, FDXR, CRELD2, GRIN2A, GUCA2A, DYNC2I1, ILKAP, BCL9,
PACS1, MOB3B, B3GAT1, ATF3, PSG9, EPHX2, ZNF586, CHST12, ITGA8, ZNF415, GPRASP1, ZIM2, APOBR, JAM3, HSF4, GNG4, EFNB3, SMIM40, CDK5, HRH2, PGLYRP4, TRPV5, CD96, SLC28A1, BCAM,
PDE6G, RECK, SPSB1, ITIH1, BAX, CA4, CRB1, ZNF93, DAPP1, UNC5C, GLI1, PRSS12, ETS1, DENND2D, TNFSF14, HTR1E, MAN2C1, SLC27A6, CRYGA, RHBDF1, ZBP1, GLT8D2, CST8, INTS1, CD226,
PRKG2, SWAP70, USB1, TCF7L1, CSF1, HYOU1, GPRC5D, BRME1, SLC22A13, PPM1E, PAF1, ZNF667, GJD2, TAB1, RAB11FIP3, JMJD4, KLK14, LRIG2, SOD3, KCNJ5, PLEKHG5, NCR2, NOX1, CA7, DENND2A,
AMBN, PPIL6, TTLL1, CCDC177, PLCL1, BUB1B, DCAF4, ABCC10, XRCC3, DLEC1, OR2C1, SIGLEC6, WNT11, RGS17, CRABP1, PMAIP1, FRMD4A, AMHR2, ZBTB5, ZNF175, ABCD1, APBB3, C5, COL5A2, WNT6,
ZNF701, PODNL1, SPIB, PKNOX2, BDKRB2, POLH, HHLA1, GAGE1, SLC1A6, IL20RA, PSG5, NGF, CXCR6, AIRE, AKT3, RCBTB2, E4F1, NRIP2, SGCA, SCIN, TNFRSF17, ZNF665, IFNA13, TJP3, CACNA2D1,
GPRIN2, ST6GAL1, LRRC32, FOXH1, DFFA, PCDHGA8, G6PC2, PSG2, ZFPM2, NCR3, VTCN1, CHRNG, MASP1, GJB4, PSG6, TRIM46, RARG, CHRNA10, SEMA6B, KIAA1549L, DNAH6, P2RX6, LMAN1L, PGAP4, ISG20,
PACC1, TBX5, CYP21A2, REC8, CDX1, TAF1C, NDST2, RFPL2, RNF43, GFRA4, SULF1, FAM246A, COL18A1, PDE1C, MKRN3, IRF6, UBASH3A, WDR46, CHST4, HYDIN, TSHR, CIRSR, COLEC10, ARR3, CRMP1,
CSDC2, MYO16, GRTP1, RFPL3, PDGFRB, HSPB3, RTN2, MYL9, TEK, ZNF235, ZNF253, ATOH1, ADAM9, SPOCK2, GNGT2, NKX2-5, ZNF816, THAP3, FILIP1L, SMIM41, NSD3, GSTT4, RHAG, MXD3, SCPEP1,
NR2F1, SLC26A6, PRKCE, KHDRBS2, WDR73, PCDH12, EMX1, HOXA3, PDZRN3, TPO, UBE2J1, COLQ, EFR3B, ANTKMT, SLC6A3, RUNX1T1, OR3A3, ZNF778, MMAB, DPP6, TRHR, THBS2, CYP17A1, CHKB, BMP7,
CD3E, CD52, RANBP17, LUZP4, FRZB, FGFR4, DNAAF1, CETN1, NBEA, EIF2B4, KCNN3, UBE2L6, RGL4, CCDC28B, SALL2, LRRC8D, OR2H1, NAGLU, CEP41, TBX6, ATP8B2, BEST2, KCNJ1, CUTA, TMSB15C,
MUC2, PTMS, PVRIG, PRRG3, PPP2R2D, OR1D2, PRODH, SLAMF7, CROCC, PTPRU, NNAT, ACVR2B, SUGCT, EPB41L5, MPPED1, PEAK1, KDM8, WNT7B, CNOT3, NEUROD2, NDOR1, MICALL2, APOL5, LOC107987479, SPTB,
ZNF606, SLC26A1, RASL10A, TIMM17B, SV2A, MZB1, B3GALT2, LHX3, SLC38A7, KREMEN2, PLEKHF1, RAB33A, SLC2A11, CNGA1, CCL3L3, ICAM5, NANOS1, PCDHGC3, SSBP3, PAX8, HTR6, IL9R, LRRK1, GABRB3, SSTR3,
ELAC1, SYNGR4, SCN2A, KRT32, CPTP, SIGLEC9, NOTCH4, BICDL1, HPSE2, CARD14, TBXA2R, TDRD12, ZNF331, TSPO2, PCDHGA10, POM121L2, SH2D3A, CHRM5, PCDHB6, NPRL2, EMC10, RND3, ADORA1, GATA1, FLT1,
TMEM94, DAPK2, SYN3, RSAD2, PRR14, CAMKV, OTUB1, PSG11, TUB, SYNGR1, ADRA2C, EPS8L1, NIPSNAP3B, KLHL25, GNL1, IL11RA, HPGDS, ZKSCAN3, WASHC5, BET1L, NUCB1, CLIC5, SEMA4A, FTCD, RDH16,
POLI, SLC11A1, ZNF221, ACTL8, ADM, MAP4K2, MAPK12, SSPN, PFKFB1, EXD3, ARSA, COQ8B, AOPEP, TOM1L2, CLCA4, A2M, LRRN3, ZGPAT, PRH1-TAS2R14, CHRNA2, MOXD1, FGF21, SETD6, CACNA1E, TMEM35A,
AMH, AKR7A3, HMX1, MTNR1A, KCNA1, IRF2BP1, MS4A12, AIPL1, ST8SIA4, ARHGAP8, KCNA5, TNFRSF25, C3AR1, VAX2, CXXC4, FSHR, ADGRG1, SGSM2, RAB36, CLXN, BAK1, PRLH, RGCC, CEACAM1, TESK1,
VAC14, INSRR, GDAP1L1, RRH, RBP3, CABP2, RLN1, PNMA3, MMP24, ITGB1BP2, NUAK2, HTR3B, TERT, PCDHGB5, LAX1, STON1, EGFL8, SLC6A20, ASXL3, NEUROD6, CDADC1, GGTLC1, IFNAR1, IL36A, MOCS1,
SLC1A7, CYP2J2, AQP2, RTP4, OSBPL2, RBM41, TIMM50, SMIM8, GJD3, TRIM49D2, SBDS, KCNAB3, SUSD4, SPARC, CIAO2B, TNFSF8, PSG7, RGL2, IFNA21, TMEM212, PLVAP, LRP6, PTGIR, NXPH3, TMEM53,
DMWD, PRAMEF26, PSG3, TRPM8, ZBTB17, CELSR2, RNLS, FCN3, OR10H3, CX3CL1, ST3GAL2, MEGF6, RAPGEF1, LOC102723996, INHBC, KCNIP2, ADRA2B, GOLGA6B, SEPTIN5, SAMD4B, HIRA, LUM, MRTFA, ERLIN2, PRKCQ,
LOC124900193, RNF125, ATG10, TBC1D17, CTSD, ZNF268, ZNF544, FRMD1, KIR2DL5A, EDN2, HUNK, GPA33, UNC13A, CCKAR, GNAT1, SOX10, EPS8L2, HAPLN2, VSTM4, SLC38A12, PLAAT2, CRIPTO3, RORC, TRO, BICRA,
MLLT3, OR2F1, DGKA, KLK15, PDGFRA, IFNA10, ADM2, CD79B, BTNL2, NEU3, OCA2, RING1, IL12RB1, SLC4A5, FGF23, CD6, GPR27, WNT4, TMEM204, ACR, NBEAL2, LMBR1L, PTGER2, ZNF34, KCNA3,
SIRT6, HSD17B1, PHF13, PSKH1, GPR19, TP53AIP1, PSPN, LUC7L, MAPK8IP2, CCL4, KIF3A, CROT, ENTPD5, KIAA1614, SLC18A1, STX4, PRKACG, CYP4B1, SAMSN1, TM4SF5, DEPP1, ISOC1, RIGI, FUT5, PDE5A,
ERBB4, TMC6, PIK3C3, TAF5L, MMP7, GML, GSTA3, CIBAR1, EFHD1, CES2, SLC22A17, H2BC21, ABCF1, HBD, LOC102724652, ALLC, DIPK1A, IPO13, JCAD, PPP2R2B, TP73, ECEL1, CACNG4, CA5B, ID4,
LRRN2, MYBPH, KLK1, CTAG2, ZSCAN9, SLC6A16, RTL8A, SUPV3L1, KCNB2, PYHIN1, UBQLN2, NPY4R2, TAS2R1, SCN4A, SLC5A2, KCNJ14, ARHGEF9, CYP26A1, ASCL3, OR2B6, CNGB1, GLI2, SLC34A1, TBX4, RENBP,
SEMA5A, S100A1, TBCEL, SYNDIG1, DNAH2, GPR161, REM1, NR6A1, CFLAR, TEX13B, IER5, OR12D2, PKLR, GABRA5, PLCH2, CCDC30, HESX1, TSHB, JUN, IQSEC2, ASB8, ZSCAN26, HPX, ITIH3, CTSA,
PTGER1, CACNG3, TMEM74B, AHSP, CLDN17, SPMAP2, ADAT1, PALM, AP3B2, BACH2, GPR32, TRMT1L, PLA2G3, ZIC3, NFKB2, PCDHGA9, KCNK10, ASPN, LOC122539214, FGFR2, MAP3K19, HSF1, NTF3, POU2AF1, HBG1,
HOPX, MOGAT3, GJA1, ST6GALNAC5, LHX1, RIPK4, TBX1, ARMC7, RGS16, FRMPD1, PRSS50, NRXN2, DLX2, H4C15, ALPK1, CXADR, GP2, IFT38, SPTBN5, GDAP2, ENDOU, ANKMY1, HERC6, RAI14, FGF20,
FLT4, TRPM6, SEMA4F, PLA2G2E, CASP10, ANGPTL2, AICDA, TMEM259, CLDN14, RIPK1, EBLN2, OR52A1, DBH, LTBP4, GRIA4, ZNF3, EDN1, POU6F1, PLXNB1, TSNAXIP1, RASGRP3, CYP27A1, DPYSL4, KCNMB4, ZNF219,
DNAAF3, AQP7, ZNF548, THBS3, CCDC33, ZSCAN18, KDR, FZD10, CYTIP, CNNM2, ACKR2, GABRB2, CACNA1F, MYH14, CHRM4, GPATCH2L, ABCG4, KEL, ASGR2, GALNT8, RFTN1, PTGDR2, GEMIN8, PARM1, TCP10L,
OASL, CNTFR, BRD9, NRL, ENTPD1, NTRK2, BCL2A1, EHMT2, H2AC6, PCDHA2, FZD1, FUT1, GNB3, RHCE, TAS2R4, CERS4, NVL, TULP1, ABCC1, DBF4B, KCNQ2, GHRH, DNASE1L2, IFNA16, SAMD14,
SSTR2, GNLY, EPHB1, IFNB1, IFNW1, CDX2, ABCA4, CLCNKB, ITIH4, APBB1, ARMCX5-GPRASP2, MADCAM1, MMD, GDPD3, NRSN2, CLDN9, WRNIP1, PSG4, TCIRG1, KIF21B, SLAMF1, HTR1B, SOX2, TRIM66, DNAH7,
ULBP1, CTC1, RARRES2, CHRNA3, NCAM1, TRIM10, FN3K, HEY1, HEG1, BFSP1, VWA7, KCNAB1, FGF5, PKMYT1, TAF2, SEMA7A, DLX5, CA8, ADPRH, TFR2, CLEC1A, ETV6, RNF25, IFNA7, NCAPH2,
AMELY, ZNF154, ANKRD46, PRMT7, ARL4C, ADAMTS13, FBXL6, FKBPL, OR7A5, GRIK4, GDF3, PMCH, OXT, SNX13, SLC10A1, DLK2, DAAM1, ABHD11, CACNB3, CXCR5, KIF13A, AFF2, ALPK3, PLEKHA1, KLHDC8A,
SLC52A1, VPS16, KIAA0319L, CATSPERH, AANAT, CD247, FBLN2, FAT2, ADCYAP1, BDKRB1, TTC22, AQP8, IFT74, HYI, TMEM132A, TMEM40, PCDHB1, RALYL, CTNNA3, SLC38A10, PMFBP1, SRD5A2, MAP3K11, HOOK3, GPR137,
THEMIS2, MYO3A, MAF, TPPP, ALX3, GRAPL, KIAA0040, CCDC71, ZBTB7B, MAPRE2, SYP, B3GNT3, PRKG1, WNT3, ZNF155, CDK10, VAMP1, PRODH2, CD177, ZIM3, LTB, TLE6, AEBP1, AGER, MAB21L4,
PTGS2, FGL1, SH3TC2, DNAJA4, KIF5A, DFFB, CLEC1B, DNAH3, KCTD15, ZNF85, MRNIP, TNKS2, OR1A1, SHC2, PADI1, PCDHA10, TFDP3, LRCH1, PDE11A, CABP5, HEYL, DNAI4, SHBG, FSD1, AVPR1B

Decreased expression (563):
HSPA8, SLC35F2, FABP5, CD81, BASP1, PFN1, DCK, EZH2, UQCR10, MAPKAPK3, CRTAP, MAP4K4, TLCD3A, PCCB, CCNB2, COPS7A, CST3, PRCP, RNPS1, POLE2, TMOD3, CDC20, TOMM34, AKT1, PSMG1,
TGFBR2, NPC2, LBR, SRSF9, SLC25A5, BLCAP, HDAC2, MRPS2, PYGL, RTRAF, SACS, SLC25A3, GALE, SNAPC1, CASP7, SPG21, MTHFD2, TIPIN, PGM1, SIAH2, LOC128031832, TMSB4X, TMEM185B, PTER, TUBA1C,
CAB39, CLPX, CDCA4, SLC25A46, UAP1, MRPS30, SRRD, JTB, TCFL5, DBR1, PROCR, PPARG, ECD, SCAF8, BUD23, ACTG1, EIF4H, IMPDH2, ARPC1A, ATP5F1A, KAT7, SUV39H1, WASF2, KLHL21, DYNLRB1,
SYPL1, GDI2, TMEM11, PGC, RPS26, ATP5F1E, MSRA, CLTC, SF3B5, PRDX1, TUBA1B, PPP1CC, RPP38, MRPL12, RNMT, TBC1D16, PARP2, GTF2A2, PCDHB16, PALS2, SLC35B1, TSPYL1, ZBTB35, SEC61A1, CCDC59,
YWHAB, SEC16A, CAPNS1, CLPB, GRSF1, MAPKAP1, PALS1, NUP43, RFC2, WDR1, ASCC3, UNC119B, CAPRIN1, CDC123, SEMA4D, APPL1, MYC, CARMIL1, CMTM6, INPP4B, FAM216A, RPS27A, DONSON, UBA52, DBF4,
ADCY7, PTGES3, PSMB4, NCBP2, NPR2, NNT, EIF6, MARCHF7, MOCS2, ODAM, RMDN1, RNF4, PPP1CA, RPL21, JPT1, GET1, KBTBD11, SUPT16H, CDK7, LIPT1, CHIC2, RPL11, PSMD8, MPHOSPH9, KARS1,
ZNF106, WDR37, FASTKD5, CCT4, ISCU, IBTK, FBXO5, FAM168B, RPL7, NCK2, ITCH, GPN3, S100A11, MEMO1, HDAC4, KRT10, ING1, ABCE1, BMAL2, PCBD1, XYLT2, SHOC2, OXA1L, C1GALT1, EIF3D,
RPN2, PRPS2, YME1L1, CDK4, MYO5C, DSG2, COMMD3-BMI1, BAG2, UTP20, RBM14-RBM4, RPS13, IRAK1, RPP30, FHL2, PTBP3, ANP32B, CCDC92, MCM3, LRPAP1, RHOA, SBNO1, TMEM147, RPL6, LAGE3, RNF11,
ODF2, CPVL, ARPP19, TIMM9, PYCR1, NSA2, TMEM267, UGCG, PPP2R2A, FTL, GTF2E2, VAPA, SELL, ARF1, GUF1, EVL, ELAVL1, CCNA2, ELP5, TAB2, RNASEH2A, COQ2, NRN1, SACM1L, HSPA4L,
HIF1A, TMX1, WSB2, PLS1, TUBB6, REPS2, TARS1, TCN1, CHPT1, CDKN3, MZT2B, VKORC1, MLEC, CYFIP1, ZMYND11, GCNT1, EMC8, SLC19A2, EFHD2, FIP1L1, SLC38A6, RCOR1, RPL32, HEATR1, MRPL3,
SNF8, MID1IP1, SECISBP2L, STXBP1, FAM53C, PFKP, KIF5B, YTHDF2, MRPL42, ARF4, CRY1, PTGES, NAV3, PDCD6IP, RPL19, STEAP1, LCMT2, ASF1B, PRKAG1, MNAT1, SNRPF, BACE2, SLC9D1, RPL18, UBE3C,
MEPCE, GRPEL1, SLC25A40, ATP5F1B, TDP1, CHEK2, AREL1, ANKRD40, UCK2, COPB1, ANXA7, HIPK3, VOPP1, DOLK, TMPO, POLR1A, BCL7B, ZWILCH, SET, GTF2H2C, TENT5A, UQCC1, PARP1, SAV1, DYNLL1,
CCNG1, LARP4, P2RY2, GRAMD1B, FAM111A, ZNF761, HAUS4, RPL36AL, PSMA3, AAR2, BZW1, ANKRD10, RACGAP1, ZDHHC7, RAP1GDS1, KIF20A, OAZ1, SRPRB, TFB1M, TRPC4AP, CAP1, TBP, EGR1, CSTF1, DENR,
DYNC1H1, TACC3, TM9SF2, VRK1, GNB1, TASOR2, RPL36, CEP76, ARGLU1, ERH, RPL12, TUBGCP3, IFITM2, LASP1, YARS1, MAPK1IP1L, BAG3, NLRP2B, CASK, TMCO1, PRKCH, RPS29, RAB11FIP5, TSC22D1, CTR9,
PRPF18, PDZD8, ARHGAP19, RPL41, RPS27, CCNE2, NPY5R, CS, DSN1, SNX24, MRPS16, TRIM44, BST2, PCBP1, RPL18A, LRRC20, RAI1, SHTN1, TMEM109, GOLM1, DNAJC9, SRSF2, TPD52L1, RPLP1, KRR1,
CD164, GGNBP2, EAPP, RPLP0, MSX1, ARPC3, COX8A, RLIM, ADIPOR2, ARPC5L, PTPN12, CHCHD2, STK26, CLOCK, EPRS1, NPM1, NEDD8, SPCS1, LYPLA1, TCERG1, CD99, TSPAN3, BNIP2, SPDL1, SNX3,
ILK, ZNF207, ALDH1A3, UBC, CRYL1, RNF220, TUBA1A, TFG, RRAGA, RPL35, PABPC3, SSNA1, DDX54, TBPL1, ATP13A2, CCT3, RPS15A, RPS5, RPS17, ABHD10, RPS18, DNMT3B, RPL37, RNASE7, PRDX4,
YY1AP1, FOSL1, CDK2AP1, TOMM6, NEK4, GAPVD1, RPL30, PSMG2, MRPL17, MKRN2, GYG1, SLC41A3, RCN1, KDSR, RPN1, DNTTIP2, USF2, NME4, MED21, NRBF2, TMED3, EBNA1BP2, SLIRP, NDC1, PFAS,
CALM1, ENTR1, NOLC1, SMAGP, SPATA20, XPO6, SKP1, LAMC1, CTSL, UBB, RPS4X, TAC4, RAN, LOC112694756, HAX1, ARFIP2, CENPN, CORO1C, NIP7, GLB1, SERP1, FPGS, BCLAF1, LIMA1, RPL7A,
CDK2, TOMM70, WDCP, DDX46, PTDSS1, GAA, ANXA3, MTPAP, POLR2D, RPL23A, PTP4A2, PPIA, TFB2M, NHP2, RALB, MCTS1, MCUR1, FBXL4, POTEF, UQCRFS1, EEF1A1, TM9SF3, HDAC3, INPP1, CCT7,
CD320, FUT8, DRC9, ANAPC5, RAB5IF, PEBP1, CASC3, PRKCB, RPH3AL, SCML1, IDE, SNIP1, GNG5, NPY, LDHD, EDF1, M6PR, CPAP, NEK9, RPS23, GRB14, SLCO1B3, KDELR3, COASY, RPS2,
CGREF1, PCMT1, PSMD3, TAF9B, RPS19, SIRAL2, TOR1AIP2, GALNT11, CCDC6, IDH3A, PPID, ERLIN1, NDUFC1, GFPT1, NPY1R, CPPED1, RPL27, IARS2, RBBP4, MAP7, MAGED1, SPPL2A, CTSG, LTBR, YTHDF3,
GTF3C4, FEM1C, LSM2, IRX5, KIF14, ACOD1, RPS10, HAPSTR1, SF3A1, MYL12B, RMND1, TUBB4B, LOC107986346
